Influence Cd200R-Deficiency Primary Neutrophils GSE129287 1
Mus musculus, Enrichr library RNAseq Automatic GEO Signatures Mouse

Study: GSE129287
Set type: genes differentially expressed between conditions of a GEO RNA-seq study

Up-regulated or higher (250):
Abca9, Abcc3, Acta2, Adora2b, Ahcyl2, Ahnak, AI607873, Akr1a1, Akr1b1, Akr1c13, Aldh1b1, Aldoa, Anxa4, Anxa5, Apba1, Apoe, Arhgef10l, Arhgef37, Arl5c, Ass1, Bag3, Bax, BC035044, BC147527, Btla,
C1galt1c1, Camk2d, Capn2, Ccl3, Ccl9, Ccr2, Cd180, Cd1d1, Cd2ap, Cd300lg, Cd302, Cd48, Cdc42bpb, Cdc42ep2, Cds1, Cebpa, Cebpb, Clec10a, Clec2i, Clec4a1, Clec4a3, Cln8, Cmtm3, Cndp2, Col11a2,
Creg1, Crip1, Cryl1, Ctsa, Ctsb, Ctsc, Ctss, Ctsz, Cx3cr1, Cxcl2, Cyb5a, Cyp27a1, Cyp2ab1, Cyp4f16, Cyp4v3, Cyria, Dnase2a, Dnmt3l, Dpy19l1, Dpysl2, Dse, Dusp22, Dusp3, Dynlt1b, Egln3,
Ehd4, Eps8, Evl, Ext1, F10, F13a1, Fcgr1, Fcgrt, Fkbp1a, Fn1, Fth1, Ftl1, Galnt9, Gbp3, Gclm, Gm12338, Gm13835, Gm16867, Gpr35, Gstm1, H2-DMa, H2-DMb1, Hadh, Hmox1, Hpgd,
Hpse, Hsf2, Htatip2, Idh1, Ifi203, Ifi205, Ifi209, Ifi211, Ifi30, Ikbkg, Il10ra, Il6st, Inppl1, Irf5, Irf8, Itgb7, Ivd, Klf4, Lamp1, Lgals1, Lgmn, Limd1, Lpl, Lrp1, Lrpap1,
Ly6e, Ly86, Ly96, Mcub, Met, Misp, Mmp19, Mmrn1, Mndal, Ms4a4a, Ms4a4c, Ms4a6b, Ms4a6c, Ms4a6d, Ms4a8a, Msr1, Mta3, Psap, Mx1, Myo1h, Naaa, Nckipsd, Niban2, Nme2, Npc2,
Nxpe1-ps, Nxpe4, Olfm1, Otulinl, P2rx7, P2ry6, P4ha1, Padi2, Panx1, Papss2, Pced1b, Pde7b, Pdlim1, Pdxk, Pfkl, Pgap1, Phf11b, Pid1, Pim1, Plcb1, Pld4, Plekhh3, Plekho1, Plxdc1, Plxnb2,
Pou2f2, Ppfia4, Prcp, Prdx1, Prdx4, Psat1, Ptpro, Rab7b, Rasa4, Rassf8, Rftn1, Rgs10, Rhoq, Rassf4, Rit1, Rnase6, Rnd3, Rps16-ps2, Rras, Rspo1, Rusc2, Rxra, S100a10, S100a4, Scpep1,
Sdc3, Sestd1, Sfxn3, Shtn1, Siah2, Slc25a33, Slc25a4, Slc48a1, Slc49a3, Slc7a11, Slc8a1, Snca, Snx30, Sod1, Spef1, Srxn1, Stx3, Stxbp6, Sulf2, Tbc1d9, Tcof1, Tfec, Tgif1, Thbd, Tifa,
Tifab, Tmem106a, Tmem109, Tmem132a, Tmem140, Tmem51, Tmt1a, Tnfrsf13b, Tnfrsf1b, Tnfsf12, Tnfsfm13, Trem2, Trpv4, Tspan31, Ttc39c, Ugt1a7c, Vcan, Vwa5a, Ypel2, Zcchc24, Zeb2, Zfand4, Zfp385a, Zfyve28, Zscan26

Down-regulated or lower (250):
4930438A08Rik, 4930523C07Rik, Abca13, AC182748.3, Acp3, Adgrg3, Agap2, Ahctf1, Akap9, Alox12, Amn1, Ap2m1-ps, Aph1b, Aplnr, Aqp9, Arhgap24, Arhgef12, Arhgef26, Arhgef3, Asb7, Asns, Atp11a, Bank1, Baz2b, Bltp1,
Brca2, Brwd1, Btnl10, C1galt1, Cables2, Cacna1e, Caps2, Card6, Cd244a, Cd33, Cd55, Cd81, Cdh23, Cdk5rap1, Ceacam1, Chil5, Cmah, Cmtr1, Col4a2, Col5a1, Col6a1, Coro7, Cpne3, Ctse, Cxcl12,
Cyfip2, Cyp51, Dach1, Dapk2, Ddx60, Dennd11, Dennd3, Hrh2, Dmxl2, Dpp10, Ednra, Lbp, Enpp5, Entpd3, Ermap, Esm1, Ets1, F2rl2, Fam177a, Fam177a2, Fam53b, Fanca, Farp1, Fbxo10, Fdft1,
Filip1, Fmnl3, Fmo5, G430049J08Rik, Gabbr1, Galnt6, Gm10521, Gm10600, Gm11346, Gm14391, Gm17131, Gm17137, Gm19345, GM21897, Gm37515, Gm42669, Gm42718, Gm42785, Gm42927, Gm43540, Gm45038, Gm9949, Gpr84, Gramd1b, Grip2,
H60b, Helz2, Herc1, Hip1r, Hjurp, Hmgb1-ps8, Hsd17b7, I830077J02Rik, Idi1, Igf2r, Igfbp5, Ighv1-41, Ighv1-74, Igkv12-44, Igkv3-10, Igkv4-63, Igsf3, Il18r1, Il18rap, Irag1, Itga2, Itgax, Itgb2l, Itgb3, Itih5,
Itpr2, Jak3, Jup, Kel, Klf7, Lct, Ldlr, Lgalsl, Lipg, Lrmda, Lss, Ltbp1, Ly75, Lyve1, Mbnl3, Mcam, Mctp2, Med12l, Megf9, Hgf, Mgam, Mgam2-ps, Mgat4a, Mgll, Mlst8,
Mmp12, Mrgpra2a, Mrgpra2b, Mroh2a, Msmo1, Myh10, Myo1d, Myo5a, Myo6, Nf1, Nhsl2, Nnat, Nopchap1, Nos1ap, Nt5e, Nxpe2, Or5t19-ps1, Orm2, P2rx1, P2ry12, P2ry13, Pbx1, Pcyt1b, Pde2a, Pign,
Pik3c2b, Pip5k1b, Pkhd1l1, Plcb2, Plek, Plxna4, Polr1a, Ppbp, Prkar2b, Prokr1, Psme2b, Ptch2, Ptgdr, Qsox1, Rab23, Rab27b, Rab37, Ralgps1, Rapgef6, Rbpms2, Rcor1, Rev1, Rhof, Ripor2, Rlf,
Selenoo, Siglecf, Siglecg, Skint1, Skint4, Slc25a37, Slc28a2, Slc60a1, Slco3a1, Sned1, Son, Spata13, Spata46, Spire1, Sptb, Srebf2, Srp54a, Srp54b, St3gal5, St3gal6, Stxbp5, Syne1, Syne2, Szt2, Tbc1d2,
Tet1, Tmed8, Tmem131l, Tmem72, Tnk2, Tnrc6b, Trak2, Trim58, Ttc39b, Tubb1, Ubash3a, Usp34, Vasn, Vmn1r-ps128, Vnn3, Vwf, Wipi1, Xk, Zbed6, Zbtb37, Zdhhc3, Zfp445, Zfp507, Zfp687, Zfp697
